Alveolar Organoids Il-1B Tnfa GSE125662 1
Mus musculus, Enrichr library RNAseq Automatic GEO Signatures Mouse

Study: GSE125662
Set type: genes differentially expressed between conditions of a GEO RNA-seq study

Up-regulated or higher (250):
2810021J22Rik 4933427D14Rik A530084C06RIK Agxt Ahsa1 Ankra2 Ano9 Anp32a Apip Apln Arhgef38 Arhgef39 Arl14ep Asns Atoh8 Atp6-ps Atp6v0a4 Atxn7l2 B3gat2 Banp BC017158 Bcam Bex4 Bicdl2 Brf1
C130074G19Rik CAAA01147332.1 Cadm4 Cav1 Cbr1 Cc2d1a Ccdc61 Ccdc9b Ccn2 Ccnl2 Ccsap Cd177 Cdc20 Cdk11b Cdkn1c Cenpe Cep152 Cep85 Chd3 Cnksr1 Coro2a Coro6 Cox17 Cox7b Cpsf3
Cracdl Creld2 Crygn Cwh43 Cxxc1 Cyp1b1 Dalrd3 Dmkn Dolpp1 Dsp Dut Edem2 Egln3 Egr1 Lbp Eif2s3x Eif4a2 Eml2 Ercc2 Erdr1x Fam110c Fam193b Fam50a Fbp2 Fdps
Fgfbp1 Fhod1 Ficd Fkbp3 Flot1 Galnt12 Gjb2 Gm10177 Gm13292 Gm13835 Gm14117 Gm15114 GM20425 Gm20716 Gm2606 Gm26992 Gm28749 Gm29000 Gm29216 Gm4631 Gm4724 Gm6902 Gm8174 GM9747 Gmnn
Gnptg Golga4 Gon4l Grb7 Gstm1 Gstm2 Gsto1 Gyg1 H1f0 H2ac8 H2bc24 Haus5 Hdac10 Hirip3 HIST1H2AP Hmgb2 Hmgn5 Hpf1 Hsd17b10 Hspa1a Ier2 Ilkap Incenp Ing2 Itga7
Itih2 Josd2 Kdm5c Kdm6a Kidins220 Kif20b Klf10 Klhl13 Knstrn Krt4 Llph-ps2 Lmnb2 Sap25 Lrrc45 Lrrcc1 Lsm7 Ltk Ly6d Manf Mia2 Mki67 Mrps21 Mrps33 Mrps5 Msl3l2
Msln Mt2 Mtrnr2l7 Mycbp Myh6 Myh7 Nbn Ncapd2 Ndrg4 Ndufaf2 Ndufb4 Nelfcd Nmb Ofd1 Paxbp1 Pbdc1 Pbx2 Pbx3 Pcolce Pfdn6 Phgr1 Pin4-ps Plaur Plekhh3 Pmvk
Pnisr Polr2k Ppp1r3a Pramel4 Procr Prom2 Psmg2 Ptprn R3hcc1 Rassf7 Pan2 Recql4 Retnla Rnf144a Rpa3 Rpain Rpl10 Rpl36a-ps2 Rpl37a Rps23 Rps27rt Rps7 Rufy1 Sardh Scnm1
Selenbp1 Selenom Sgo1 Sgo2a Shh Siva1 Slc1a5 Slc35g2 Slc50a1 Sltm Snrnp48 Snrnp70 Snrpa1 Spag5 Spag7 Sprr2a2 Syt8 Tead4 Tex11 Timm21 Timm44 Tmem213 Tmem254 Tmem54 Tmt1a2
Tnni2 Tomm40l Tomm7 Tpm2 Trappc1 Trappc2b Trf Trp53i11 Tti1 Txndc17 Txnip Unc119 Uqcrb Vill Vsig1 Wfs1 Ypel3 Zbtb32 Zfp57 Zfp768 Zfp850 Zfp93 Zfp938 Zfyve19 Zgpat

Down-regulated or lower (250):
4930438A08Rik A4galt A4gnt A930033H14Rik Abca5 Abcc6 AC182748.2 Adam23 Adamts15 Adamts16 Adamts7 Adap2 Adra1a Aipl1 Ak7 Akap12 Amd-ps3 Amhr2 Ankrd2 Ankrd45 Ankrd60 Ap1s3 BC051665 Bche Bean1
Bsx Ca14 Cadps Caln1 Capn11 Capstert Ccdc116 Ccdc154 Ccnd2 Cd200r4 Cd274 Cdk15 Cdk2ap1rt Cer1 Cers6 Ces4a Cfap77 Chst2 Cidec Cldn19 Cnih3 Col11a2 Col17a1 Col6a6 Colq
Cpe Csrnp2 Cyp24a1 Cyp2d11 D930020B18Rik Defb35 Drc2 Duxf4 E130114P18Rik E230025N22Rik Epb42 Evl Fam131b Fam163a Fam47e Fbl-ps2 Fbln7 Fbxw19 Fgf9 Fkbp6 Fmn2 Fnip2 Fstl4 Fxn Fxyd1
Fyb2 Galntl5 Gbp3 Gbp5 Gdap1l1 Gdpd4 Gli2 Gli3 Gm10134 Gm10250 Gm10273 Gm10563 Gm11400 Gm11637 Gm12015 Gm12752 Gm12788 Gm12918 Gm13182 Gm13240 Gm13611 Gm13722 Gm13854 Gm14214 Gm14324
Gm14427 Gm15304 Gm15493 Gm15583 Gm15823 Gm16072 GM17374 Gm20482 Gm21152 Gm2308 Gm3033 Gm38356 Gm44902 Gm5147 Gm6092 Gm7337 Gm7993 Gm8041 Gm8054 Gm8141 Gm8924 Gm8929 Gm8956 Gm9195 Gm9755
Gng3 Gpr37l1 Gpr4 Grip1 Gtf2a1 H2-DMb2 H3c14 Hc Heatr4 Hmgb1-ps3 Hoxb5 Hsd3b2 Hycc1 Ifit1 Igsf23 Igtp Il10 Il11 Il17c Kcnj2 Kcnu1 Klk1b10-ps Lama3 Lce1i Lct
Lilra6 Lyzl6 Mcc Cblif Mmp21 Mmrn2 Mpp4 Mroh2a Ms4a15 Myrfl Nat8f3 Nrap Nynrin Ogdhl Opn1sw Or10ad1c Or6b2b Pacsin1 Pagr1b Pate1 Pcyt1b Pdgfra Peli3 Pgk1-rs7 Plscr5
Pot1b Ppm1e Pramel42 Pramel61 Prdx6b Prkce Prob1 Proc Rcn3 Rffl Rhobtb1 Rimbp3 Rnd1 Rorb RP24-313C11.3 RP24-77E13.4 Rp31-ps19 Rps13-ps1 Rps6-ps1 Rps7-ps3 Rs1 Runx1t1 Scart1 Scart2 Scg3
Scn11a Scn3a Serpinb13 Serping1 Sgcd Slc1a3 Slc2a7 Slc38a3 Slc5a11 Slc6a13 Slc9a3 Slc9a9 Snca Sp110 Sp110-ps2 Spink6 St18 St6galnac5 Susd5 Sync Syt5 Tarm1 Tenm4 Thy1 Tifa
Tmem100 Tmem130 Tmem233 Tnfsf15 Tnfsf18 Tnnt2 Trabd2b Trcg1 Trim36 Tsga13 Uroc1 Usp26 Vdr Vhl-ps1 Wnt2b Wt1 Zc3h12d Zfp133-ps Zfp248 Zfp273 Zfp712 Zfp827 Zfp84 Zfp936 Zscan10
